Gene list: CPC006 VCAP 24H-teniposide-1.25
Species: Homo sapiens
Database: Enrichr library LINCS L1000 Chem Pert
Set type: genes differentially expressed after treatment with a drug or compound
Resource: https://clue.io/

Up-regulated or higher (88):
ABI2, ABR, ACSF2, ADGRA2, AGPAT3, AGPAT4, AKR1C3, ALDH1L1, ANK1, ANKRD12, AP2B1, APOE, APOL1, ARID5B, ARMC6, AURKA, BABAM2, BCL2L13, BLK, BTD, BTN3A2, C6orf15, CACNA1I, CALU, CAPN10,
CARD8, CASKIN2, CAT, CCNA2, CD81, CDKN2A, CDKN2D, CERS4, CHD4, CLEC1B, CLN3, CNPPD1, CTRL, DCAF11, DCLK1, DDB1, DGCR6L, DNAH6, DNMT1, EP300, EPB41L1, EPRS1, EPS8, ERG, FOLH1,
GULP1, HEXB, HSPA13, HTR5A, IQGAP1, ITGAM, ITGB3, ITGB4, JMJD7, KCND3, KCNH4, KCNK7, KDM4A, LFNG, LIG3, MRPS16, MSX1, MVB12B, NOP14-AS1, NPBWR2, NPHP4, NR4A3, NTRK2, NUP214, PKIG,
PRPH, PSRC1, RAB31, SPAG7, SYK, SYTL2, TRPM3, WWC2, XBP1, ZWILCH, ZWINT, ZXDB, ZXDC

Down-regulated or lower (64):
ABHD2, ANKRD36BP2, ARFGAP1, ARFIP1, ATP2C1, ATP5PF, BABAM2, BAD, BAHCC1, CAPN2, CBLB, CCNH, CNIH1, CNTN2, COG7, COL4A6, COX5B, CR2, CROCC, CRTC1, CTTN, DAXX, DICER1, DNAJB5, DPP6,
DSG2, EDA, FBN1, FGFR2, FLNB, GH1, GNL3L, GZMA, HLA-DRA, HMGCR, HOXA10, HROB, HS3ST1, HSP90AB1, ITGB5, LMX1B, LPGAT1, MBNL1, MRPL19, MYL9, NIPSNAP1, NPC1, NPY4R, OXCT1, PAICS,
PRELP, PRKACA, PSMB1, QTGAL, RBM6, RPN1, SESN1, SMNDC1, SPDL1, TENT4A, THAP11, TMEM242, ZMYM2, ZNF821
